Organism: Mus musculus
Source: Enrichr library RNAseq Automatic GEO Signatures Mouse
Set type: genes differentially expressed between conditions of a GEO RNA-seq study

Up-regulated or higher (250):
1110059G10Rik, 2610021A01Rik, 4921524J17Rik, 4930503L19Rik, 6820431F20Rik, 9930022D16Rik, Abhd17b, Aga, Ankrd12, Aph1b, Arf2, Arglu1, Arid4b, Arln, Atp5mk, Atrx, AU019823, BC003331, BC005561, Bcas2, Bclaf3, Bet1, Bloc1s2, C6, Ca12,
Cadm1, Calml4, Ccdc174, Ccdc59, Ccdc66, Ccdc88a, Ccl8, Ccnl1, Cd59a, Cdc50a, Cebpzos, Cep135, Cfap36, Chmp2b, Chmp5, Chpt1, Clec2d, Clk1, Clk4, Commd6, Cops2, Cox6c, Cox7b, Cox7c, Cp,
Dmtf1, Dnajc21, Dzip3, Eif2s2, Eif3j2, Eif4a2, Eloc, Esco1, Esf1, Etaa1, Fam133b, Fam13b, Gadd45g, Gcc2, Gm10709, GM10719, GM10800, GM10801, Gm11425, Gm11942, Gm13135, Gm13410, Gm13841, Gm14648, Gm15459,
Gm29718, Gm44609, Gm4631, Gm4989, Gm5575, Gm6483, Gm6564, Gm6710, Gm6733, Gm6916, Gm8210, Gm8750, Gm9200, Gnl3, Gpr34, Gtf2h2, Ier3ip1, Ifi203-ps, Il18, Jrkl, Kif5b, Krcc1, Ktn1, Lactb2, Lars2,
Lcorl, Lilrb4b, Lrif1, Lrrcc1, Luc7l3, Med10, Mettl5, Mocs2, Morc3, Mpc2, Msr1, Mterf3, Mtf2, Mtrnr2l7, Mzt1, Naa20, Nae1, Nmd3, Nol7, Npm1, Oaz2-ps, Odf2l, Orc4, Paip1, Pam16l,
Pcnp, Pdcd10, Pdcd5, Pdcd6, Pfdn4, Phf20l1, Pnisr, Pnpt1, Polr2k, Ppig, Ppil4, Ppp4r3b, Prpf39, Prpf4b, Psmc6, Psmd14, Pstk, Rab9, Rb1cc1, Rbis, Rbm25, Rbm39, Rbm7, Rfesd, Rgs1,
Rheb, Rnf26rt, Rnf7, Rock1, Rock2, Rpe, Rpl22l1, Rplp1rt, Rps25-ps1, Rps8-ps1, Rsrc2, Rsrp1, Rwdd1, Sar1b, Selenof, Selenok, Sem1, Senp6, Wbp4, Sft2d1, Slf1, Slfn8, Smc5, Smim10l1, Snrnp27,
Snrnp48, Snx2, Spopl, Srp19, Srsf10, Srsf5, Ssb, Suz12, Swt1, Syap1, Taf1d, Tank, Tbca, Tceal9, Thoc7, Timm8b, Tmed5, Tmem161b, Tmem184c, Tmf1, Tpt1-ps6, Tra2a, Trappc6b, Trim23, Trmt10c,
Trnt1, Ttc14, Tut4, Txlng, Txndc17, Tyw5, Ube2b, Ube2v2, Usp16, Vamp7, Vbp1, Vma22, Wfdc17, Wsb1, Yme1l1, Zbtb35, Zc3h15, Zcchc7, Zcrb1, Zfas1, Zfp125, Zfp182, Zfp280d, Zfp292, Zfp322a,
Zfp386, Zfp40, Zfp51, Zfp52, Zfp62, Zfp638, Zfp65, Zfp654, Zfp729a, Zfp729b, Zfp738, Zfp758, Zfp944, Zfp948, Zfp950, Zfp97, Zfp984, Zfp992, Zfp994, Zfp995, Zfx, Zkscan3, Zmym5, Znf41-ps, Zranb2

Down-regulated or lower (250):
Zbtb42, Nacc1, Gm10359, Jade2, Mfn2, Ccdc88c, Rnpepl1, Ap2b1, Pelp1, Aars1, Plxnd1, Pcsk7, B4galnt1, Pkd1, Rbm14, Arhgdia, Gprc5a, Tbc1d9b, Pacs1, Gdpd5, Glg1, Lrrc59, Rpl29, Tbc1d10b, Abcc3,
Copa, Pcbp2, Add1, 5031439G07Rik, Marveld2, Ddb1, Sesn2, Tufm, Snd1, Heatr5a, Elac2, Tox, Ncaph2, Htra3, Nme6, Tmppe, Cndp2, Btbd9, Hba-a2, Tesk1, Nol6, Mical1, Alas1, Mapkapk3, Wwp2,
Gcn1, Med12, Rxra, Kctd17, Pigt, Prmt7, Galns, Ankrd52, Eif4ebp2, Rarg, Gpr68, Aldh18a1, Abca3, Pacs2, Nop9, Kcnab2, Uba1, Gm12671, Ahcyl, Esyt1, Map3k4, Faap100, Gm4366, Nudcd3, Vwa8,
5830417I10Rik, Slc7a5, Steap3, Parvb, Abhd2, Eif3d, Tgfb1, Pgd, Lrrc61, Kpna2rt, Sympk, Sf3b3, Eif3b, Slc43a2, Map4, Pi4ka, Slc9a1, Nectin1, Mast2, Noc2l, Man1b1, Pck2, Prrc2a, Syn1, Pstpip1,
Anapc2, Hif1an, Hbb-bs, Dapk3, Tubgcp2, Anxa11, Akt2, Tmc6, Naip1, Ddx54, Zdhhc9, Nxpe1-ps, Tbl3, Ift140, Spryd3, Ctdnep1, Slc35h1, Ptger3, Dym, Slc37a4, Myo18a, Piezo1, Polr1a, Trpv2, Ppp2r5d,
Usp5, Mlh1, Sel1l, Atmin, Vps26b, Ksr1, Cad, Rnf123, Parp3, Npy, Sf3a2, Hcfc1, Wdfy4, Glb1, Trappc9, Agpat4, Myh9, Eef2, Acap3, Slc7a1, Prpf8, Uggt1, Usp4, Nup188, Krt80,
Flna, Mid1, Cish, Maz, Rnf10, Gm8494, Sun2, Ube3b, Gle1, Pdcd11, Cbl, Gars1, 6430548M08Rik, Dync1h1, Lmf2, Ubash3b, Snrnp200, Agl, Tln1, Flnb, Ap3d1, Eif2b5, Fmnl1, Tbcd, Ddx56,
Abca7, Hip1, Plxnb2, Itpkb, Nup214, H13, Cxcl1, Opa3, Rps6ka4, Nbeal2, Adgre5, Abhd14b, Gbf1, Atg7, Per1, Mars1, Phgdh, Mybbp1a, Bcas3, Rbm15b, Tlr9, Arrb1, Cluh, Ogdh, Chtf8,
Atp2a3, Gm16867, Rnf26, Ap1m1, Lrmda, Rrp12, Wfs1, Atp1a3, Ttpal, Bcorl1, Vars1, Plod3, Gm19587, Mpnd, Ubr4, Clptm1, Gemin5, Adam15, Ncor2, Fbxw8, Uap1l1, Slc35e1, Zdhhc3, Egr3, Avil,
Dusp7, Sidt2, Gns, Rbm19, Depdc5, Slc12a4, Numa1, Coro1c, Gdf3, Laptm5, Polr2a, Bltp2, Hp, Trim28, Anpep, Hectd3, Mpzl3, Sec16a, Ttll12, Tle5, Gm16425, Smarca4, Tsc2, Rcan1, Ints1

Set: Cd11B-Positive Infiltrating Local Irradiation GSE45180 1
Study: GSE45180
